Organism: Homo sapiens
Source: Enrichr library RummaGEO DrugPerturbations 2025
Set type: genes differentially expressed after treatment with a drug or compound
Resource: https://rummageo.com/

Up-regulated or higher (336):
ABCC5 ACOT9 ADAM8 AK4 AKAP8 AKIRIN1 AKR7A3 ANGPT4 ANKRD11 ANKRD23 ANKRD36 ANKRD36B ANKRD52 ANKZF1 AP1S3 APAF1 APOH ARHGAP39 ARK2C ATAD3B ATF5 ATXN3L BAIAP2L1 BEX2 BRD2
BRICD5 C13orf46 C21orf58 C6orf136 CA6 CACNB1 CCDC144A CCDC78 CCDC88C CCNJ CD200R1 CD8B CDHR5 CDK12 CDK5R1 CDR2L CEP170B CEP89 CFAP119 CHEK2 CLASRP CLEC1B CLUH CNOT3 CPEB1
CPNE5 CRHR2 CTAG2 DCUN1D4 DDI2 DDX41 DHX34 DMTF1 DNAH6 DNAJC11 DNM2 DONSON DOT1L DPP6 DUS1L EDC4 EDRF1 EGFLAM EIF4G1 EIF4G2 EME2 ENTR1 EP400 ERVH48-1 FAM24B
FAM90A23 FBRSL1 FBXO22 FFAR2 FGD3 FGF14 FGF21 FGFBP1 FGFRL1 FNBP4 FOXB1 FOXG1 FSCN3 FZR1 GAGE1 GAGE12E GAGE2A GAGE2E GATD1 GCN1 GDF15 GFPT1 GK5 GLYATL1 GNB1
GNB3 GPR157 GPR55 GPR62 GPR75 GPT2 GRB10 GREB1L GSDMC GSG1 GSTT2B H4C15 HAL HAO1 HCFC1 HEATR3 HGFAC HIC2 HPRT1 HSD11B2 HSPA6 HUS1 HUWE1 IGFBP2 IMPA1
IMPDH1 INTU IRAK1 IRX6 ITPR3 JPT1 KAT2A KHDC4 KIF1A KL KLC3 KLHL17 KLHL18 KLHL25 KMT2A KMT2B KMT2D KNG1 KRT222 LARP1 LDHA LETM1 LRRN4 LTB4R2 MAMDC4
MAP3K14 MAP3K9 MAP7D1 MAPK8 MARK2 MDFI MFAP5 MFN2 MICA MIGA2 MKI67 MKRN3 MLC1 MNMIP1 MPHOSPH6 MRI1 MROH7 MRS2 MSANTD3-TMEFF1 MTSS2 MUS81 MYCBP2 MYH13 MYO9B MZF1
NAA40 NACC1 NBEAL2 NBPF8 NCOR2 NCS1 NETO1 NEURL4 NKTR NLRP1 NOP2 NOTCH3 NSD1 NUP58 NUTF2 ONECUT1 OR1I1 OR4N2 OVGP1 PCLO PDLIM7 PDPK1 PDXK PFKP PGAM5
PGP PHLPP2 PHTF2 PIK3CA PINLYP PLA2G5 PLAGL1 PLCB4 PLCG1 PLEKHH2 PLXNA1 PLXNA2 POLE POLG2 POLH POLR1A POM121C PPARGC1B PPP2R2D PPP6R1 PRAMEF12 PRDM15 PROSER3 PRR5 PRRC2A
PRSS53 PRSS58 PSMD3 PVR QRICH2 RAP2B RBPMS2 REXO1 RGS12 RGS2 RHBDL1 RIPOR1 RNF207 RUSC2 RYR2 SACK1F SACK1G SAMD4B SANBR SCML2 SCN8A SCRIB SETD1A SF1 SFXN1
SH2B2 SH2D3A SH2D3C SH3BP2 SIKE1 SIRAL2 SLC16A1 SLC1A1 SLC31A1 SLC36A2 SLX4 SMG1 SNAPC4 SNX32 SOX11 SPATA46 SPDYE12 SPMIP9 SRCAP SRRM2 SRSF11 SRXN1 SUSD3 TAF1C TBC1D24
TBX10 TCERG1 TCF7L1 TDG TENM2 TENT4A TENT5C TET3 TFF2 THSD1 TIA1 TMC8 TMEM233 TMEM52 TNFSF9 TPST2 TRABD TRAF4 TRAF5 TRIB3 TRIM43 TRMU TRRAP UBR4 URGCP-MRPS24
WDR27 WDR5 WDR55 WDR90 WSB1 XPO6 YJEFN3 ZBED4 ZC3HAV1L ZDHHC11 ZFP82 ZIC3 ZNF107 ZNF273 ZNF276 ZNF296 ZNF335 ZNF354B ZNF43 ZNF431 ZNF469 ZNF480 ZNF518B ZNF567 ZNF598
ZNF618 ZNF648 ZNF66 ZNF675 ZNF676 ZNF681 ZNF692 ZNF729 ZNF852 ZRANB2 ZSCAN4

Gene set: GSE130396 0 V 2 NERATINIB HUMAN
Study: GSE130396
